Organism: Rattus norvegicus
Source: Enrichr library DrugMatrix
Set type: genes differentially expressed in rat or human cells and tissues after a compound
Resource: https://ntp.niehs.nih.gov/drugmatrix/

Up-regulated or higher (258):
Abcc2, Abhd2, Acad8, Acta2, Actl6a, Acy1, Adam15, Adprs, Agt, Akr7a3, Akt1, Aldh3a1, Anapc2, Anxa5, Ap2m1, Aph1a, Armc10, Atp6v1a, Bax, Bcap31, Bloc1s2, Bmp1, Brd2, Bsg, Btbd10,
Btg2, C5h1orf174, Calm2, Capg, Carhsp1, Cc2d1b, Ccl2, Ccng1, Cd14, Cd63, Cd74, Cdk20, Cdkn1a, Cfl1, Cib2, Cidea, Cipc, Clta, Cmtr1, Cnn3, Cnot8, Cops4, Cox5a, Crot, Cryab,
Ctsd, Ctsl, Cxcl1, Cxcl10, Cxcl11, Cxcl16, Cyb5a, Cyp1a1, Cyp1a2, Cyp1b1, Cyp2c22, Dalrd3, Dclre1a, Ddi2, Ddx1, Decr1, Degs1, Dnttip2, Dstn, Ehd1, Lbp, Ei24, Eif4a1, Emc10, Emc3,
Enc1, Ephx1, Eps8l2, Ets2, Fat1, Fetub, Fgb, Fmo5, Fndc3b, Fth1, Gclm, Gdf15, Gemin6, Gjb1, Glod5, Glrx3, Golga7, Gpnmb, Gsr, Gsta2, Gstm1, Gstp1, Hectd1, HIST1H4B, Hnrnpm,
Hspa8, Immt, Irf1, Isg20l1, Itm2c, Itpa, Jtb, Kansl2, Kcna2, Pnp, Lamp1, Lamtor1, Lig4, Lypla2, Mat2b, Mbd3, Mgat1, Mgat4b, Mgmt, Mrfap1, Mrps18b, Mrps30, Mterf4, Myadm, Nap1l4,
Nfe2l2, Nherf1, Nifk, Nlgn2, Notch2, Nqo1, Nrg1, Nudt21, Orm1, Osbpl9, Osgin1, Ovca2, Pacc1, Pbld1, Pdia3, Pdlim1, Pdrg1, Perp, Pgrmc2, Phlda3, Pias3, Pkdcc, Plaat3, Plat, Plk2,
Pnpla2, Poglut1, Popdc2, Ppm1a, Ppp2cb, Ppp2r1b, Ppp3r1, Prdx1, Prdx2, Prkar1a, Prkci, Prr13, Prr14l, Psma2, Psmb10, Psmb2, Psmb4, Psmd11, Psmd5, Psme1, Ptgr1, Ptpn11, Pts, Pttg1ip, Rab11b,
Rab8b, Rad23b, Raly, Rbis, Rela, Rexo4, RGD1564906, Rhog, Rmi1, Rnf10, Rnf19a, Rnps1, Rpl29, Rps10, Rps17, Rps19, Rps20, Rraga, RT1-Da, Sar1b, Secisbp2l, Selenbp1, Sertad1, Sf3b2, Sft2d2,
Sgta, Skap2, Slc19a2, Slc25a10, Slc2a9, Slc38a2, Slc39a4, Slc3a2, Slc48a1, Slc4a11, Sod2, Srp72, Srsf11, Srsf5, Srxn1, Stx4, Sulf2, Swi5, Sypl1, Taldo1, Tars1, Tbce, Tecpr1, Tfam, Tgif1,
Tgoln2, Tmbim6, Tmed9, Tmem128, Tmem134, Tmem222, Tmem50a, Tnfrsf12a, Tomm22, Tpt1, Trappc5, Triobp, Tsku, Tuba1b, Tyms, Ube2g2, Ugdh, Uqcrh, Urod, Usp14, Utp3, Vangl1, Vps29, Wbp2, Wdr45,
Wdr83os, Xylb, Ybx1, Ypel3, Zfp219, Zfp36l1, Zfp688, Zmat2

Down-regulated or lower (342):
A2m, Abhd17c, Acaa1b, Acaa2, Acads, Acly, Acsl4, Acta1, Adtrp, Auh, Akr1a1, Alad, Alb, Aldh16a1, Aldh3a2, Anp32a, Aopep, Apcs, Apoa1, Apoa2, Apoa5, Apoc1, Apoe, Atp1b1, Atp5f1a,
Atp5mc3, Atp6ap2, Azgp1, Babam2, Bckdhb, Bex3, Bkgd, Bri3, Bud31, Bzw1, C13h1orf115, C2, C3, C4bpa, C4bpb, Ca3, Canx, Cav1, Cavin3, Ccdc47, Ccn2, Cdc50a, Cdh1, Cdo1, Cdv3l1,
Cfi, Churc1, Cisd1, Clcc1, Clu, Cmbl, Cmc1, Cnot7, Coa5, Col4a1, Commd8, Comt, Cp, Cpb2, Cpn1, Cpq, Cr1l, Crb3, Creld2, Csde1, Csrp1, Cstb, Cth, Ctnnal1, Ctsf,
Cxcl9, Cxxc5, Cycs, Cyp2c11, Cyp2c6, Cyp2e1, Cyp3a18, Cyp51, Dcakd, Ddx42, Dio1, Dnase2b, Dpp4, Dram2, Dus1l, Dync1li2, Dynll2, Ebpl, Echdc2, Eef1b2, Egln1, Eif2s2, Eif3h, Eif5, Enpp3,
Epcam, Ergic1, Erlin1, Esd, F10, F5, Fabp1, Fabp7, Fads1, Fahd2a, Fez2, Fhit, Fkbp11, Fkbp1a, G0s2, Gabarap, Gamt, Gars1, Gbe1, Gc, Gclc, Gldc, Gnb1, Gspt1, Hadh,
Hadhb, Hao2, Havcr1, Herpud1, HIAT1, Hikeshi, Hip1r, Hmgn1, Hmox1, Hnrnpf, Hnrnpk, Hp, Hprt1, Hsd17b6, HSD3B, Hspa5, Hspe1, Hypk, Ibsp, Il1rap, Insig2, Ipo7, Isyna1, Itih3, Itih4,
Ivns1abp, Jade1, Jun, Kank1, Kdelr1, Klc1, Klf6, Lamp2, Lcn2, Ldha, Ldhal1, Lhpp, Lipc, Lman1, Lmcd1, LOC100125365, LOC120101643, LOC302085, Lurap1l, Macrod1, Manba, Maob, Map2k5, Mfn2, Mgst1,
Mif, Mkln1, Mogs, Mpc1, Mrpl28, Mrpl41, Mrps35, Msmo1, Msrb1, Myh9, Ndrg1, Ndufa5, Ndufb10, Ndufb5, Ndufb8, Nedd8, Ninj1, Nipsnap3a, Nme1, Nme2, Nme3, Nnt, Npm1, Nr0b2, Nrep,
Nsdhl, Nsun2, Nt5e, Nudt16l1, Nupr1, Ostf1, P4hb, Pabir1, Pah, Park7, Pawr, Pcca, Pccb, Pdia4, Pdk1, Pdlim5, Pfdn1, Pgam1, Pgk1, Pigr, Pkp2, Plg, Plpbp, Plpp2, Pole4,
Pon1, Ppa1, Ppif, Ppp1r14a, Prdx4, Proc, Prph, Prps1, Psat1, Psma4, Psma5, Psmc1, Ptpn21, Pyroxd2, Rab17, Rack1, Rarres2, Rbbp7, Rbm10, Reep6, RGD1561181, RGD1565157, Rheb, Rnase4, Rnf128,
Rnls, Rpl10, Rpl10a, Rpl12, Rpl23, Rpl32, Rpl39, Rpl6, Rps15, Rps3a, Rps6, Rps8, Rpsa, S100a16, Sc5d, Scp2, Sdf4, Sdhb, Sec11a, Sec11c, Selenof, Selenoh, Selenop, Selenow, Serp1,
Serpina10, Serpina3c, Serpina3m, Serpina3n, Sh3bgr, Slc16a1, Slc16a3, Slc22a18, Slc39a8, Slc40a1, Sms, Snw1, Sorbs1, Sorbs2, Spp2, Sptbn1, Srd5a1, Ssr2, St3gal6, Stbd1, Stmn1, Sult1a1, Sult1e1, Tacr1, Tagln,
Tceal8, Tceal9, Tcp1, Tdrd7, Tent2, Tes, Tgm2, Timcc, Tmed2, Tmem147, Tmem150a, Tmem176a, Tmem256, Tnfrsf9, Tns1, Tram1, Trim27, Tsc22d1, Ttc13, Tubb4b, Tubb5, Txn1, Txndc12, Ube2b, Ubl4a,
Ugp2, UGT1A6, Upb1, Urah, Vdac3, Vegfa, Vmp1, Vps9d1, Vtn, Wfdc2, Wsb2, Ywhah, Zfc3h1, Zfp36l2, Zfx, Znrf1, Zwint

Set: 3-Methylcholanthrene-23 uM in DMSO-Rat-Primary rat hepatocytes-1d
